Carbidopa (monohydrate)_LS 180
Homo sapiens, Harmonizome dataset Tahoe Therapeutics Tahoe 100M Perturbation Atlas

Carbidopa (monohydrate) perturbation in LS 180 cell line (Tahoe Therapeutics)

Set type: drug perturbation
Association: gene-drug perturbation associations by differential expression of gene following drug perturbation
Measurement: gene expression by RNA-seq

Increased expression (100):
- GPRC5A (G protein-coupled receptor class C group 5 member A)
- HSP90B1 (heat shock protein 90 beta family member 1)
- TNS4 (tensin 4)
- RNF43 (ring finger protein 43)
- HSPA5 (heat shock protein family A (Hsp70) member 5)
- CEMIP (cell migration inducing hyaluronidase 1)
- ATP1B1 (ATPase Na+/K+ transporting subunit beta 1)
- GAPDH (glyceraldehyde-3-phosphate dehydrogenase)
- MED13L (mediator complex subunit 13L)
- MDM2 (MDM2 proto-oncogene)
- SLC12A2 (solute carrier family 12 member 2)
- SCD (stearoyl-CoA desaturase)
- EREG (epiregulin)
- INSIG1 (insulin induced gene 1)
- FAM13A (family with sequence similarity 13 member A)
- SERPINB1 (serpin family B member 1)
- GSK3B (glycogen synthase kinase 3 beta)
- PABPC1 (poly(A) binding protein cytoplasmic 1)
- PTBP3 (polypyrimidine tract binding protein 3)
- TNFRSF10B (TNF receptor superfamily member 10b)
- NDRG1 (N-myc downstream regulated 1)
- CD46 (CD46 molecule)
- NFIA (nuclear factor I A)
- EHF (ETS homologous factor)
- PRELID2 (PRELI domain containing 2)
- GOLGA4 (golgin A4)
- SLCO1B3 (solute carrier organic anion transporter family member 1B3)
- CADPS (calcium dependent secretion activator)
- PKP2 (plakophilin 2)
- GPHN (gephyrin)
- PTEN (phosphatase and tensin homolog)
- HSD17B12 (hydroxysteroid 17-beta dehydrogenase 12)
- OGA (O-GlcNAcase)
- CAB39 (calcium binding protein 39)
- TGFBR2 (transforming growth factor beta receptor 2)
- PDIA4 (protein disulfide isomerase family A member 4)
- BIRC6 (baculoviral IAP repeat containing 6)
- KLF3 (KLF transcription factor 3)
- ZBTB20 (zinc finger and BTB domain containing 20)
- ATP1A4 (ATPase Na+/K+ transporting subunit alpha 4)
- PNISR (PNN interacting serine and arginine rich protein)
- TMEM135 (transmembrane protein 135)
- ZFAND3 (zinc finger AN1-type containing 3)
- P4HA1 (prolyl 4-hydroxylase subunit alpha 1)
- SETD5 (SET domain containing 5)
- ANK3 (ankyrin 3)
- PCK1 (phosphoenolpyruvate carboxykinase 1)
- ESRP1 (epithelial splicing regulatory protein 1)
- GBE1 (1,4-alpha-glucan branching enzyme 1)
- UBA6 (ubiquitin like modifier activating enzyme 6)
- GPCPD1 (glycerophosphocholine phosphodiesterase 1)
- BCKDHB (branched chain keto acid dehydrogenase E1 subunit beta)
- SNRK (SNF related kinase)
- ARHGAP29 (Rho GTPase activating protein 29)
- SCNN1A (sodium channel epithelial 1 subunit alpha)
- PIK3C2A (phosphatidylinositol-4-phosphate 3-kinase catalytic subunit type 2 alpha)
- ZNF292 (zinc finger protein 292)
- RB1CC1 (RB1 inducible coiled-coil 1)
- ATXN1 (ataxin 1)
- KMT2E (lysine methyltransferase 2E (inactive))
- SEL1L (SEL1L adaptor subunit of SYVN1 ubiquitin ligase)
- PRSS3 (serine protease 3)
- METTL15 (methyltransferase 15, mitochondrial 12S rRNA N4-cytidine)
- DSCAM (DS cell adhesion molecule)
- CEMIP2 (cell migration inducing hyaluronidase 2)
- USP34 (ubiquitin specific peptidase 34)
- EPCAM (epithelial cell adhesion molecule)
- TBC1D5 (TBC1 domain family member 5)
- CAPZA1 (capping actin protein of muscle Z-line subunit alpha 1)
- GDF15 (growth differentiation factor 15)
- MBNL2 (muscleblind like splicing regulator 2)
- KDM7A (lysine demethylase 7A)
- ARL15 (ARF like GTPase 15)
- PLAC8 (placenta associated 8)
- VDR (vitamin D receptor)
- PRAG1 (PEAK1 related, kinase-activating pseudokinase 1)
- VMP1 (vacuole membrane protein 1)
- MLLT3 (MLLT3 super elongation complex subunit)
- PKM (pyruvate kinase M1/2)
- ETNK1 (ethanolamine kinase 1)
- DERA (deoxyribose-phosphate aldolase)
- ITPR2 (inositol 1,4,5-trisphosphate receptor type 2)
- TNKS (tankyrase)
- EIF4G2 (eukaryotic translation initiation factor 4 gamma 2)
- RNF145 (ring finger protein 145)
- NF1 (neurofibromin 1)
- MKNK2 (MAPK interacting serine/threonine kinase 2)
- MTHFD2 (methylenetetrahydrofolate dehydrogenase (NADP+ dependent) 2, methenyltetrahydrofolate cyclohydrolase)
- LGALS4 (galectin 4)
- EEF2 (eukaryotic translation elongation factor 2)
- SPRED1 (sprouty related EVH1 domain containing 1)
- MON2 (MON2 regulator of endosome-to-Golgi trafficking)
- TXNIP (thioredoxin interacting protein)
- CLDN7 (claudin 7)
- DGKD (diacylglycerol kinase delta)
- CDCP1 (CUB domain containing protein 1)
- H1-0 (H1.0 linker histone)
- EXOC1 (exocyst complex component 1)
- USP3 (ubiquitin specific peptidase 3)
- MBD5 (methyl-CpG binding domain protein 5)

Decreased expression (100):
NPSR1, TMSB10, CD55, TPT1, LMO7, MYO1E, HSP90AA1, MUC5AC, GRIN2B, MUC6, LAMA4, ACTG1, EZR, RPS6, MUC17, ALCAM, PITPNC1, TPM4, RNF217, FTL, MT2A, RPS8, EGFR, KRT18, TFF1,
SOX4, GREB1L, EXT1, LGALS3, PTPRK, MARCHF3, LOC102724023, ST3GAL1, SLC35F3, POTEF, SAMD5, FOSB, ITGA6, NAB1, GMDS, FBXO11, LMNA, CEACAM5, PSD3, TTC3, SYNE2, EMP1, ASPH, SVIL, ANXA1,
MUC5B, SERPINE2, RALGPS2, ITGA2, LAMC2, LAMB3, BACE2, JUN, CRY1, FMNL2, DIAPH1, PMEPA1, BCAT1, PPP1R15A, RPL35A, FLNB, B4GALNT3, ENO2, AGAP1, PPP3CA, ATP2B1, KIRREL1, RORA, SQSTM1, USP53,
SH3D19, KLF6, DCBLD2, FAT1, GRB10, CRACD, ZC3HAV1, MRPS6, RPS6KA5, PARD3, NPAS2, DIAPH2, MLF1, F3, LRRFIP1, PER2, SPTBN1, UNC13B, MBNL1, PPDPF, VCAN, CSTB, ESYT2, TUBA1B, SPTAN1
